Gene list: SEC11C
Species: Homo sapiens
Database: Harmonizome dataset CM4AI KOLF21J CRISPRi Gene Perturbation Atlas
Description: SEC11 homolog C (S. cerevisiae).  (NCBI Entrez Gene Database, 90701)
Set type: gene perturbation
Association: gene-gene perturbation associations by differential expression of gene A following perturbation of gene B
Measurement: gene expression by RNA-seq

Increased expression (228):
TGM4, IL1R2, AVP, CORO6, LBX2, VCX3A, EXOC3L1, NPIPA7, C8orf74, RGPD4, GPHB5, C9orf152, SPDYC, NCKAP1L, ADAMTSL5, SLC9A2, ANKRD34A, MYOM2, UBE2NL, ABCA4, MLANA, MS4A3, HNF1A, ASIC3, MYO16,
GPR179, PSMD9, IL17D, PNPLA1, SPINK6, KRTAP13-4, LRRC73, OR10AG1, CD180, FGF4, FGFBP2, GAD1, PBOV1, DIRAS3, OR51A7, IL22RA1, CCR6, SPATA31A6, BSND, SERPINA10, ADGRE3, SLC5A7, UCN, NR1H4, CD274,
PTGDR2, CRYAB, COX4I2, C4orf17, PRB4, NTRK1, BBS1, TXNDC8, TLR1, RSPO3, FNDC7, OLIG3, IL3, FAM90A1, PAX9, MBD3L3, KCNJ9, TMEM191B, DNASE2B, C8orf48, OLAH, TNNI1, GC, HPR, BTC,
WEE2, ART1, CDH17, SIGLEC15, TOMT, PDCD1LG2, NECTIN4, SCNN1B, LRRC15, SVOP, KY, KLK15, ZCCHC12, KCNN4, ALOXE3, LMOD2, ENTPD8, RSPH10B, TREH, INSM1, GPR61, COXFA4L2, MDFIC2, ZNF831, SMIM43,
PPP1R27, H3C14, IL27, OSR1, IGIP, AKAIN1, NMBR, EFCAB12, LGALS12, TRIM75, MOS, H2AC1, DEPP1, AKNAD1, LAIR1, YIPF7, EPX, PRRX1, FNDC1, TMEM40, PMP2, ASB8, CMTM5, TTR, MYL10,
DYNLRB2, ZMYND15, WDFY4, ABCG8, CSTA, ANKRD2, KCNJ12, GPBAR1, CALHM1, GPR35, SPI1, RSPH10B2, PXT1, FFAR1, EFCAB3, TNFSF8, EPO, SERPINB3, RBPJL, INSL6, RP1L1, RHOJ, NIPSNAP3B, PGBD4, PIM2,
CCT2, CCNI, LECT2, DYSF, IPO4, MGST1, CBX4, SLC3A2, TXNDC11, PPP1R16B, MACIR, FHOD1, CLCN6, HMCN2, DIABLO, RGL4, PSTK, COPS2, PARD3B, H3-3B, EEF1A1, IFT27, LSM5, DMRT1, DAPL1,
MAMDC4, ACSL3, HSD3B7, PCDHGB2, MRC1, CLEC6A, PPP1CC, HPS1, PABPN1, ADM, MBNL1, SRSF9, UBE2B, JSRP1, B3GALT2, ANGPTL4, STMN1, CCDC78, UGT1A8, SNRPD2, ERV3-1-ZNF117, GFOD1, HDAC2, TMED10, GET3,
AKT3, TASOR2, TAGLN2, RAD23A, NDUFA13, ERH, FABP3, HYOU1, INSIG2, ZHX1, ARSG, DDHD1, DDX19A, ABI1, NAP1L2, IQCB1, PCDHB2, RRP9, BTG1, ACADM, ANXA3, CBR1, GDE1, PKD2L2, TMEM204,
CPEB1, ALDH1L2, LCA5L

Decreased expression (105):
NLRC3 SUSD2 KRABD3 PRP4K KMO ITLN2 TRPM7 KANSL2 GABRB1 KIF22 ALDH1A1 DENND2D GPR55 FIMP1 PRSS36 ICAM4 ODAD1 IKZF3 CIZ1 ACP4 SGCG GRM6 PSD4 KCNE4 C1orf87
ALOX15 LRRTM2 C1orf116 SLC4A9 UPB1 OPRL1 TNFSF13 FGF23 ABCC9 SLC9C2 FAM221B TMPRSS11A ZC3H11C ZNF396 NTN5 CYS1 SLC24A4 ALDH3B1 MAMLD1 SMIM22 XKR3 NOX3 NOX1 OR56B1 AZU1
GPRC5A COL17A1 PPP1R3G DNAH8 BRD2 SMOC1 IER3IP1 ACOT6 GRIN3B DCHS2 DNAAF4 CBX5 RHBDL2 DCDC1 KLHL42 FLACC1 GBA1 CCDC178 CYP4Z1 ITPRID1 CREM MATN1 ECSCR GSTM2 ZNF480
TRIT1 SVBP FARP2 RPAP1 KANK1 IL17C NOL3 TMEM62 MADCAM1 FBP1 MYH2 H2BC7 EVC ZNF518A CYCS GDI1 HPD SYCE3 SNAI2 PHF20L1 MPI SLC9A9 MTSS2 CYP39A1 BCKDHA
HTATIP2 IER2 NUCB1 ANKRD13D DDX3X
